Organism: Homo sapiens
Source: CM4AI KOLF21J CRISPRi Gene Perturbation Atlas, Harmonizome

Up-regulated genes (203):
ABCA10, AGBL4, AGPAT4, ALDH1A2, ALG10B, ANKRD36C, ANKS4B, APOBEC3H, B3GLCT, B3GNT6, BAG6, BFSP2, BHLHA9, BTC, C1orf56, C2CD4A, C9orf57, CAMK1, CAPRIN1, CARNS1, CATSPERT, CBLN2, CD300LG, CD48, CELA1,
CFAP97D2, CIST1, CLDN2, CLOCK, CNR2, COX7A1, CST5, CXorf65, CYC1, DDC, DEFB134, DKK4, DNAAF19, DNAH8, DNAJC5G, DPPA3, EHBP1, EPOR, ERICH6B, ERVV-1, EVPLL, EXOC3L1, FAM209B, FAM216B, FAM76B,
FAM91A1, FEZF2, FNDC8, FRMD4B, GJA10, GJC2, GLYAT, GML, GMNC, GNG8, GOLPH3L, GPSM1, GPX5, GREB1, H3C3, H4C14, HAMP, HBA1, HSF4, IER5L, IL12RB1, IL36R, IRF5, IZUMO4, KCNF1,
KRABD4, KRT15, KRT86, KRTAP21-2, LEFTY2, LIMS4, LOC124900192, LOC128125822, LRRC8E, LRRN4CL, LTB4R2, LUZP4, LYL1, LYPD5, LYRM9, MAFG, MAGEB4, MAGIX, MAN1B1, MAP3K19, MCM8, MED24, MEF2B, METRNL, MS4A12,
MS4A6E, MSGN1, MTHFR, MTNR1B, MUC4, MYF6, MYL7, NAV1, NDE1, NDP, NECTIN2, NFIB, NHERF4, NKPD1, NKX6-2, NPIPA3, NPIPB13, NPIPB8, NSMAF, NUPR1, NUTM2A, NXPE4, OOSP1, OR9Q1, OTP,
PABPC1L2B, PAGE4, PAX6, PCDHB14, PCDHGA7, PCDHGB2, PCK1, PDCD1LG2, PDS5B, PHF20L1, PHKA2, PIP4K2B, PITX2, PKD2L2, PLAAT2, PLGLB2, POF1B, POSTN, POU3F3, PPP1R1A, PRSS37, PRTN3, PSD2, PSKH2, RBM19,
RGPD3, RIPK3, RPA4, RPS19BP1, S100A1, SELP, SERPINB11, SIX3, SLC22A25, SLC26A9, SLC28A2, SLC2A4, SLC2A7, SLC4A1AP, SLC52A1, SLC6A20, SLITRK1, SLITRK6, SMIM40, SNW1, SP9, SPCS3, SPI1, SPINT3, SPP2,
SSMEM1, SSTR1, ST3GAL4, STX2, SYTL4, TAF15, TBX21, TCN1, TEKT2, TESK1, TEX19, TFAP2A, TGM3, TGM6, TIGIT, TMEM217, TP53BP1, TRIM55, TYR, UPF3A, VIT, VWA3A, WFDC6, ZBTB12, ZC3H14,
ZG16B, ZNF436, ZNF541

Silenced gene: PLEKHF1
